Compound: salsolidin
Species: Homo sapiens
Database: DSigDB
Evidence: expression signature from Connectivity Map microarrays

Down in HL60 cells (2):
LINC00273 SLC16A3

Down in PC3 cells (5):
- TLN1 (talin 1)
- ARHGDIA (Rho GDP dissociation inhibitor alpha)
- CALR (calreticulin)
- HMGA1 (high mobility group AT-hook 1)
- SORBS3 (sorbin and SH3 domain containing 3)

Up in PC3 cells (22):
- ANKRD12 (ankyrin repeat domain 12)
- APP (amyloid beta precursor protein)
- CCPG1 (cell cycle progression 1)
- DNAAF4-CCPG1 (DNAAF4-CCPG1 readthrough (NMD candidate))
- EEF1D (eukaryotic translation elongation factor 1 delta)
- EEF1E1 (eukaryotic translation elongation factor 1 epsilon 1)
- EIF5B (eukaryotic translation initiation factor 5B)
- ENO1 (enolase 1)
- GRSF1 (G-rich RNA sequence binding factor 1)
- IK (IK cytokine)
- NUCKS1 (nuclear casein kinase and cyclin dependent kinase substrate 1)
- PGK1 (phosphoglycerate kinase 1)
- RAB2A (RAB2A, member RAS oncogene family)
- RPAIN (RPA interacting protein)
- SAP30 (Sin3A associated protein 30)
- SCG5 (secretogranin V)
- TFG (trafficking from ER to golgi regulator)
- TMCO6 (transmembrane and coiled-coil domains 6)
- TWF1 (twinfilin actin binding protein 1)
- UTP18 (UTP18 small subunit processome component)
- VDAC3 (voltage dependent anion channel 3)
- YY1 (YY1 transcription factor)
